Gene list: CPC012 HA1E 6H-ossk 647368-10.0
Species: Homo sapiens
Database: Enrichr library LINCS L1000 Chem Pert
Set type: genes differentially expressed after treatment with a drug or compound
Resource: https://clue.io/

Up-regulated or higher (150):
- NPHS1 (NPHS1 adhesion molecule, nephrin)
- COCH (cochlin)
- NRXN2 (neurexin 2)
- KLHL27 (kelch like family member 27)
- NR3C1 (nuclear receptor subfamily 3 group C member 1)
- TAX1BP1 (Tax1 binding protein 1)
- IPPK (inositol-pentakisphosphate 2-kinase)
- PPP2R3B (protein phosphatase 2 regulatory subunit B''beta)
- NTRK2 (neurotrophic receptor tyrosine kinase 2)
- HTR3A (5-hydroxytryptamine receptor 3A)
- IPO7 (importin 7)
- IL12A (interleukin 12A)
- NUP42 (nucleoporin 42)
- NPY (neuropeptide Y)
- YRDC (yrdC N6-threonylcarbamoyltransferase domain containing)
- CEP76 (centrosomal protein 76)
- KLHL26 (kelch like family member 26)
- PRDM5 (PR/SET domain 5)
- LRTM1 (leucine rich repeat transmembrane protein 1)
- MCTP1 (multiple C2 and transmembrane domain containing 1)
- RPA1 (replication protein A1)
- CEP104 (centrosomal protein 104)
- BCL6 (BCL6 transcription repressor)
- WWOX (WW domain containing oxidoreductase)
- PTPRC (protein tyrosine phosphatase receptor type C)
- AFF1 (ALF transcription elongation factor 1)
- PCNA (proliferating cell nuclear antigen)
- PLXNB2 (plexin B2)
- CALU (calumenin)
- GPALPP1 (GPALPP motifs containing 1)
- PPP1R14B (protein phosphatase 1 regulatory inhibitor subunit 14B)
- SYNRG (synergin gamma)
- TMPRSS3 (transmembrane serine protease 3)
- PLA2G2E (phospholipase A2 group IIE)
- CAST (calpastatin)
- SYTL2 (synaptotagmin like 2)
- PPP1R13L (protein phosphatase 1 regulatory subunit 13 like)
- NOX4 (NADPH oxidase 4)
- OPRM1 (opioid receptor mu 1)
- SPICE1 (spindle and centriole associated protein 1)
- ETS1 (ETS proto-oncogene 1, transcription factor)
- RAB11A (RAB11A, member RAS oncogene family)
- CDC14B (cell division cycle 14B)
- TAPBPL (TAP binding protein like)
- CCHCR1 (coiled-coil alpha-helical rod protein 1)
- PKLR (pyruvate kinase L/R)
- KBTBD11 (kelch repeat and BTB domain containing 11)
- KIF18B (kinesin family member 18B)
- NOX1 (NADPH oxidase 1)
- NR4A2 (nuclear receptor subfamily 4 group A member 2)
- PNP (purine nucleoside phosphorylase)
- IGHM (immunoglobulin heavy constant mu)
- AGL (amylo-alpha-1,6-glucosidase and 4-alpha-glucanotransferase)
- IDUA (alpha-L-iduronidase)
- PRX (periaxin)
- BMAL1 (basic helix-loop-helix ARNT like 1)
- HUS1 (HUS1 checkpoint clamp component)
- KLHL9 (kelch like family member 9)
- ALG12 (ALG12 alpha-1,6-mannosyltransferase)
- NR4A3 (nuclear receptor subfamily 4 group A member 3)
- RFC5 (replication factor C subunit 5)
- ADRA1A (adrenoceptor alpha 1A)
- SIRT3 (sirtuin 3)
- ERO1A (endoplasmic reticulum oxidoreductase 1 alpha)
- EPHA3 (EPH receptor A3)
- PPP1R7 (protein phosphatase 1 regulatory subunit 7)
- ATP6V0A2 (ATPase H+ transporting V0 subunit a2)
- KCNA10 (potassium voltage-gated channel subfamily A member 10)
- PTMA (prothymosin alpha)
- PRPF18 (pre-mRNA processing factor 18)
- PPP1CA (protein phosphatase 1 catalytic subunit alpha)
- XK (X-linked Kx blood group antigen, Kell and VPS13A binding protein)
- TGM2 (transglutaminase 2)
- MAP4K1 (mitogen-activated protein kinase kinase kinase kinase 1)
- DLGAP4 (DLG associated protein 4)
- CAPRIN1 (cell cycle associated protein 1)
- SLC26A1 (solute carrier family 26 member 1)
- APMAP (adipocyte plasma membrane associated protein)
- HUNK (hormonally up-regulated Neu-associated kinase)
- IL16 (interleukin 16)
- IL13RA1 (interleukin 13 receptor subunit alpha 1)
- ENPP1 (ectonucleotide pyrophosphatase/phosphodiesterase 1)
- WASHC3 (WASH complex subunit 3)
- ITPR1 (inositol 1,4,5-trisphosphate receptor type 1)
- LAMC3 (laminin subunit gamma 3)
- IFT20 (intraflagellar transport 20)
- SOS2 (SOS Ras/Rho guanine nucleotide exchange factor 2)
- CMAS (cytidine monophosphate N-acetylneuraminic acid synthetase)
- DKFZP434A062 (uncharacterized LOC26102)
- ITGA2B (integrin subunit alpha 2b)
- TOX4 (TOX high mobility group box family member 4)
- LDHA (lactate dehydrogenase A)
- NPRL3 (NPR3 like, GATOR1 complex subunit)
- ARHGAP19 (Rho GTPase activating protein 19)
- KCNQ2 (potassium voltage-gated channel subfamily Q member 2)
- TMT1A (thiol methyltransferase 1A)
- IDH3B (isocitrate dehydrogenase (NAD(+)) 3 non-catalytic subunit beta)
- LAMB4 (laminin subunit beta 4)
- WNT7A (Wnt family member 7A)
- WFDC8 (WAP four-disulfide core domain 8)
- LOC145678
- KIAA0319 (KIAA0319)
- ZNF492 (zinc finger protein 492)
- PSG3 (pregnancy specific beta-1-glycoprotein 3)
- HTR2C (5-hydroxytryptamine receptor 2C)
- DLEC1 (DLEC1 cilia and flagella associated protein)
- MARS1 (methionyl-tRNA synthetase 1)
- GJB3 (gap junction protein beta 3)
- PRDM2 (PR/SET domain 2)
- RFX1 (regulatory factor X1)
- DYRK3 (dual specificity tyrosine phosphorylation regulated kinase 3)
- RREB1 (ras responsive element binding protein 1)
- ARHGAP12 (Rho GTPase activating protein 12)
- TANK (TRAF family member associated NFKB activator)
- WSB2 (WD repeat and SOCS box containing 2)
- CSF2RA (colony stimulating factor 2 receptor subunit alpha)
- TM4SF1 (transmembrane 4 L six family member 1)
- REEP4 (receptor accessory protein 4)
- TBC1D1 (TBC1 domain family member 1)
- RASGRP2 (RAS guanyl releasing protein 2)
- UBR7 (ubiquitin protein ligase E3 component n-recognin 7)
- DICER1 (dicer 1, ribonuclease III)
- NRIP3 (nuclear receptor interacting protein 3)
- TRAM2 (translocation associated membrane protein 2)
- NPTN (neuroplastin)
- SMYD3 (SET and MYND domain containing 3)
- CACNB2 (calcium voltage-gated channel auxiliary subunit beta 2)
- LCN2 (lipocalin 2)
- KCNA2 (potassium voltage-gated channel subfamily A member 2)
- ZNF821 (zinc finger protein 821)
- ATXN2L (ataxin 2 like)
- CPD (carboxypeptidase D)
- ZNF10 (zinc finger protein 10)
- NPEPL1 (aminopeptidase like 1)
- ABI2 (abl interactor 2)
- PRAMEF11 (PRAME family member 11)
- ALDH3A1 (aldehyde dehydrogenase 3 family member A1)
- ITM2B (integral membrane protein 2B)
- GTF2E2 (general transcription factor IIE subunit 2)
- SIGLEC8 (sialic acid binding Ig like lectin 8)
- DPT (dermatopontin)
- MPZL1 (myelin protein zero like 1)
- TCP11L1 (t-complex 11 like 1)
- PATJ (PATJ crumbs cell polarity complex component)
- FN1 (fibronectin 1)
- ZBTB24 (zinc finger and BTB domain containing 24)
- BMP3 (bone morphogenetic protein 3)
- PSMB5 (proteasome 20S subunit beta 5)
- KDM4A (lysine demethylase 4A)
- HLA-DRA (major histocompatibility complex, class II, DR alpha)

Down-regulated or lower (81):
- ADCY2 (adenylate cyclase 2)
- ADGRB1 (adhesion G protein-coupled receptor B1)
- ADH7 (alcohol dehydrogenase 7 (class IV), mu or sigma polypeptide)
- AFM (afamin)
- AICDA (activation induced cytidine deaminase)
- AMBN (ameloblastin)
- AMZ2 (archaelysin family metallopeptidase 2)
- APBB2 (amyloid beta precursor protein binding family B member 2)
- ARHGAP15 (Rho GTPase activating protein 15)
- ARHGAP25 (Rho GTPase activating protein 25)
- ARID5B (AT-rich interaction domain 5B)
- ARL3 (ARF like GTPase 3)
- ARMC9 (armadillo repeat containing 9)
- ARPP19 (cAMP regulated phosphoprotein 19)
- ARRB2 (arrestin beta 2)
- ASMT (acetylserotonin O-methyltransferase)
- ASS1 (argininosuccinate synthase 1)
- ATP2B2 (ATPase plasma membrane Ca2+ transporting 2)
- ATXN7L1 (ataxin 7 like 1)
- B3GALT1 (beta-1,3-galactosyltransferase 1)
- BABAM2 (BRISC and BRCA1 A complex member 2)
- BAHD1 (bromo adjacent homology domain containing 1)
- BID (BH3 interacting domain death agonist)
- BLK (BLK proto-oncogene, Src family tyrosine kinase)
- BRD4 (bromodomain containing 4)
- C6orf62 (chromosome 6 open reading frame 62)
- C9 (complement C9)
- CACNB1 (calcium voltage-gated channel auxiliary subunit beta 1)
- CALM3 (calmodulin 3)
- CASC3 (CASC3 exon junction complex subunit)
- CCDC93 (CCC complex scaffolding subunit CCDC93)
- CD200 (CD200 molecule)
- CD320 (CD320 molecule)
- CDH4 (cadherin 4)
- CEP83 (centrosomal protein 83)
- CHD9 (chromodomain helicase DNA binding protein 9)
- CHKA (choline kinase alpha)
- COPB2 (coat protein complex I subunit beta 2)
- CPS1 (carbamoyl-phosphate synthase 1)
- CPS1-IT1 (CPS1 intronic transcript 1)
- CRYZ (crystallin zeta)
- CTNND1 (catenin delta 1)
- CTR9 (CTR9 component of Paf1/RNA polymerase II complex)
- CUL4A (cullin 4A)
- CYP1A1 (cytochrome P450 family 1 subfamily A member 1)
- CYP2A7 (cytochrome P450 family 2 subfamily A member 7)
- DDR1 (discoidin domain receptor tyrosine kinase 1)
- DGKZ (diacylglycerol kinase zeta)
- DHX29 (DExH-box helicase 29)
- DIAPH2-AS1 (DIAPH2 antisense RNA 1)
- DLK2 (delta like non-canonical Notch ligand 2)
- DNAJC9 (DnaJ heat shock protein family (Hsp40) member C9)
- DSP (desmoplakin)
- DYNLL1 (dynein light chain LC8-type 1)
- DYNLT1 (dynein light chain Tctex-type 1)
- EIF2S2 (eukaryotic translation initiation factor 2 subunit beta)
- EPHB1 (EPH receptor B1)
- ETV5 (ETS variant transcription factor 5)
- EVA1B (eva-1 homolog B)
- FAM163A (family with sequence similarity 163 member A)
- FN1 (fibronectin 1)
- FPGS (folylpolyglutamate synthase)
- GABRA4 (gamma-aminobutyric acid type A receptor subunit alpha4)
- GAPDH (glyceraldehyde-3-phosphate dehydrogenase)
- HCG4 (HLA complex group 4)
- HSD17B12 (hydroxysteroid 17-beta dehydrogenase 12)
- KDSR (3-ketodihydrosphingosine reductase)
- LDB3 (LIM domain binding 3)
- LYRM1 (LYR motif containing 1)
- OPLAH (5-oxoprolinase, ATP-hydrolysing)
- PPP1R17 (protein phosphatase 1 regulatory subunit 17)
- RAE1 (ribonucleic acid export 1)
- RECK (reversion inducing cysteine rich protein with kazal motifs)
- REX1BD (required for excision 1-B domain containing)
- SH3BP5 (SH3 domain binding protein 5)
- STK25 (serine/threonine kinase 25)
- TBP (TATA-box binding protein)
- TNFRSF4 (TNF receptor superfamily member 4)
- TP53BP1 (tumor protein p53 binding protein 1)
- TWF2 (twinfilin actin binding protein 2)
- YJU2 (YJU2 splicing factor homolog)
